TAL1 OE HESC HUMAN GSE57395 RNASEQ DOWN
Homo sapiens, ChEA3 benchmark signatures

Content: genes that go down after a single transcription factor is knocked out, knocked down or overexpressed (GEO study)

Genes (47):
AASS, ACTN3, APELA, BNIP3, BST2, CACNA2D2, CRIPTO, DDIT4, DDX17, ECEL1P1, EEF1A1, EIF3L, EIF4B, ENO2, ESYT2, FGFR1, GNPTAB, H1-0, HNRNPA1, ID1, IGF2BP3, IGFBP2, IMPDH2, LAMA5, LDHA,
LTBP4, MED14, MFGE8, MTRNR2L12, MYO10, OBSL1, PBX2P1, PGK1, PNISR, PTAR1, RPL7A, SALL2, SERPINB9, SFRP1, SLC16A1, SMIM10L2A, SOX2, STX16, TMSB4X, UGP2, USP9X, ZFAND5
